Perturbed factor: ILF2 (DataSet_02_88)
Organism: Homo sapiens
Source: KnockTF
Method: differential expression after knockdown or knockout of a transcription factor or cofactor; direction is not given

Most changed genes, in the source's order (500):
SLC15A3, CHI3L1, SLC17A8, TSPOAP1, TMOD4, MDFIC, ENTPD1, ZNF320, KEL, LINC02908, SPNS3, EXD1, TMEM132B, CPM, FBXW10B, ANOS1, RBP2, LRRIQ1, SPOCK1, EGF, ACTA1, GLI1, FFAR2, KLHL4, NRIP3,
ZNF518B, CXCL2, CPLX1, GULP1, RAB27B, FGD5, AKR1C4, OCA2, PLCD4, COL28A1, CHD5, LOC100133920, FOXH1, PCDHA10, LRAT, FUZ, TEX14, HMCN1, ADD2, TNFRSF6B, POLR2J2, SLC22A14, STAC, SHOX2, SELL,
TLL2, CSMD1, MCHR1, INS-IGF2, PBX1, TYRP1, CYP2C8, CIITA, GOLGA8IP, MAMLD1, MYLK2, PGBD3, WNT5A, C1orf21, RNF112, LOXL1, FAM171B, ZDHHC22, NOXA1, CFAP157, ZP1, CCDC110, C9orf153, PRR22, OSBP2,
LRRC8C-DT, SCARNA13, CCN3, TIMP4, ANKK1, NKAIN2, ZNF630, CSF3, TAL1, KRT17, PXT1, SEMA3C, RAB38, PLP1, SNED1, SAXO5, PAGE4, PRKX, ODAD3, SLC45A2, CTXN1, SPEF1, LAMA1, CD93, TTLL9,
SYTL5, GPR61, GRM2, JCAD, CYRIA, MZT1, CDHR1, LOC100288570, ZNF578, ENPP2, RNF150, TREH, DOC2A, CIMAP1D, MMP25, MUC4, SLC25A34, ADORA1, ITGAM, ALOX12B, ZNF467, GLRB, GFPT2, ZNF837, KCTD19,
ILF2, ARHGAP4, RHCE, ALDOB, PCSK1N, NPPB, CELP, ACTN2, FNDC11, HMGCS2, THSD1, SCN7A, CACHD1, XKRX, AQP12B, FGFBP2, TMEM200A, TMEM156, TMEM151A, PPP1R1B, TNFRSF9, SGCA, GP2, FUT2, CFAP65,
GIP, KRT7, HPCA, SOX8, PLEK, DUOXA1, TRPM2, RBMS3, BMP6, OBSCN, CACNA2D3, CABP1, IL23R, ZC3H11D, B3GALT5, PSG11, SSTR3, KRT13, TM4SF18, COL14A1, FBN3, RNASE1, HTR1D, SLC26A9, IL15,
WLS, GNAT2, CALCRL, WDR93, BIRC7, DRC3, GPR179, MYH7B, FGF9, BCHE, TRIM6, COL10A1, NFATC1, MATN1, MFAP4, BEST1, MN1, CDK5R2, KCNH8, ROBO2, PRKG1, STRA6, PLA2G2A, H2AC20, SLC4A10,
KCNQ5, TRIM7, CKMT1A, PLCH2, KCNH3, ZNF534, PNLIPRP2, KLKB1, TMEM63C, HESX1, ACTG2, SPP1, CD52, KRT20, DKKL1, DPP7, GJA3, KIAA0319, NAALADL2, CHSY3, KLRC3, CATSPER1, COL4A2, PKD1L1, ZFYVE28,
LIPE, DDX25, CD274, CD226, TMIGD1, HOXD1, NRCAM, CPZ, DNAH6, DKK4, ATP1A2, RFTN1, TEX19, DYDC2, PRKCG, FAM186B, KLK2, RUNDC3A, SAP25, SLC67A1-AS, NRXN3, SCARF1, DCT, ATP1A3, TLX2,
OPRD1, ACTL8, FASLG, COL21A1, CPNE5, GDPD2, GDF1, OIT3, DNMT3L, DPYS, GUCY1A2, ADAMTSL3, IL31RA, SLC16A9, PRKCB, CHST11, RCAN2, CCBE1, TMEM121B, FBXL7, DGCR6, CXCR3, FOXD4L5, S1PR3, PCDHAC1,
ZNF596, PAPPA, PDE8B, PELI2, BCL2A1, PRSS30P, RAPGEF4, PLA2G3, SNAI3, NOVA1, TSPAN5, SPATA31J1, ATP5F1EP2, CCDC78, FGL2, MEIOC, NPW, FAM41C, FREY1, RHOV, DUSP26, ZIC5, APOLD1, WNT7B, PCDHGA10,
ZNF595, BEX2, NCAM1, C10orf95, MYL9, EPHA10, DRC10, NOX1, GABRA3, CYTH4, COL12A1, TRERF1, ANO4, PRICKLE2, MAF, TMEM212, SIGLEC15, PCDHGA12, CEACAM20, ALPK3, TFF1, ENKUR, IHH, DKK3, RBM20,
GLCCI1, MYO1F, KIF26B, C8orf48, TAC3, PPP1R14D, SPATA12, ECM2, MYRF-AS1, GLOD5, COL17A1, MT1G, SNAI2, CDH3, PHEX, EGR4, SKAP1, DNAH12, TENT5C, SCAND1, KLK6, LILRA2, VNN1, DOCK11, HCST,
CA2, CMPK2, HOXA10, MCRIP1, LEMD1, RTBDN, CLEC4M, PYROXD2, USP44, DPYSL4, PRDM6, KCNK6, WDR88, GARIN2, HES7, PRKN, PDE6B, PEX39, ZNF582, SLC16A12, NHERF4, SNORA71B, STMN4, DPYSL3, FAM27C,
MMP23B, RRAGD, PLAAT4, SFRP5, HOXB7, DLX3, HOXC8, CITED1, PRR5L, VWDE, HTRA3, TMEM40, MAP4K1, CCL5, HES4, ACVR1C, TREM1, LRGUK, CCN1, FADS6, DISP3, IFI27, DGKH, AHRR, HS3ST3A1,
BTNL9, SNX15, LOC100507334, TMEM82, SPOCD1, VWA5B2, ALLC, GSTA2, MAPRE3, LEKR1, H2AC18, VWF, CCN6, MRAP2, ICAM1, S100A4, BHLHA15, RTN1, NT5E, TBX15, PCDHGC3, PRF1, HOXA11, THSD7A, ETV1,
USH1C, SELE, LZTS1, GUCY2C, WNT8B, OSBPL6, HCN2, SNPH, KLC3, MAG, TSPAN11, WNT5B, EYA4, IRF6, VSX2, SLC25A2, OBP2A, WIPF3, HOXC13, AANAT, SLC7A10, DSG1, GPR55, MYPN, FGF2,
ABCA12, CAND2, SLC26A7, TDH, CACNA1D, GOLGA6A, CES5A, ALPL, KCNJ9, LRATD1, GFI1B, LAIR2, GGT6, KCNAB1, ECEL1, DSG4, HIC1, TSSK6, THBD, EPHB3, PLCXD3, NHS, APOD, CYP2B6, C2CD4A,
SFMBT2, ECT2L, MUC12, DIO2, LCNL1, LOC100132077, PCDHGC5, RPSAP52, DNM1P35, LRRC24, RTL1, ZFP91-CNTF, LOC93432, PKD1L3, NTAQ1, SPARC, TLR4, TAGLN, AMOTL1, AHNAK2, LRRC56, GNG12, SNX32, CORO1A, HPX
